GSE110580 1 V 0 GEMCITABINE HUMAN
Homo sapiens, Enrichr library RummaGEO DrugPerturbations 2025

Study: GSE110580
Set type: genes differentially expressed after treatment with a drug or compound
Resource: https://rummageo.com/

Up-regulated or higher (872):
ITGA2B, ONECUT2, AGO2, IGSF9B, ULBP1, GOLGA8B, DYNLL2, SEMA7A, FLVCR2, ST14, JAG1, AK9, DRAXIN, TIPARP, SLC16A2, ANO1, ATF3, ZSWIM6, HBEGF, SEMA4D, RUNX2, GDF15, GCNA, SPRED2, DRGX,
ZNF528, ACVR2B, NBPF14, HSD17B7, OSBPL6, RNF103, ATP11A, MYCL, CDHR5, POTEM, NOD1, KAT2B, TAS2R4, POU6F1, PAG1, CXCL8, OSCAR, ZDHHC9, NFE2L1, CHSY1, MSI2, MTMR3, NOMO1, KCNC3, BNIP3L,
EPHB3, RAB6A, TTYH2, BHLHE40, ANKRD33B, C2CD3, MICB, SLC44A1, ERO1A, INSR, ST6GALNAC2, PYGL, ZNF738, ITGBL1, NPIPA2, NXPH4, EXO1, CACNG8, P3H2, NOTCH2NLC, IGSF9, ATP7A, YPEL1, EZH2, POU2AF3,
LRRN2, E2F2, TMEM178B, SMARCA2, CARS1, MB21D2, SYT12, MAFF, LMBR1, PSTPIP2, OTULINL, TLCD2, ALDH1L2, PPP1R3B, STYK1, ACSS1, JDP2, STARD4, SLITRK2, SYCE2, PABIR3, PEG10, OGT, ZMYND8, GOLGA6L10,
LBHD1, ANO9, ASF1B, SMG1, CLSTN1, ANKRD36C, ALDH6A1, SMIM29, TNFRSF10B, SYNE2, NBPF19, EIF4EBP2, FAM13A, SDK1, DENND5A, GPR75, CD83, PCOLCE2, NPTX1, SORT1, SPTBN5, CPA4, PLIN2, GRM2, AMZ1,
CHRM4, GADD45A, BMF, PLEKHH2, KLF8, PCK2, PLPP6, ZNF821, SIPA1L2, LCOR, PAQR8, DPYSL2, C1QL4, SCARB1, APAF1, ATG16L2, ZNF471, PROX2, NOMO2, DOCK5, AMOTL1, BSN, RAPGEF2, UBR4, PTPRF,
NFASC, CCDC80, IRF1, POLA2, CCN5, SCGB1D1, KMT2C, PROSER2, AGPAT4, SGSM1, TGFB2, MAP3K21, CFAP44, NEURL1B, GLS2, DPYSL5, TERT, PODXL, BMP8B, CYS1, EDEM1, APBB1, VASN, ZBTB20, MTSS1,
CA12, COLGALT2, SH3YL1, EPG5, RTN3, STK32B, TGFBI, PAPSS2, SLC24A1, MYCBP2, APLP2, CDON, RAB27A, PRRG4, SERPINE1, IL1RAP, NDRG1, SPACA7, LOXL2, HSFX1, CNTNAP1, GRB10, BICDL1, PROCA1, GALNT2,
ZNF772, TUBA1A, PLOD2, ALDOC, SPSB4, RHEBL1, ABL2, NEBL, ENTPD4, TNFSF11, SCNN1G, UPK1A, MCM8, KIAA1549L, ATRN, ADM, TP73, APLP1, ITPR1, NEDD4L, AMIGO2, VLDLR, COL7A1, INSIG1, MPV17L,
ACLY, HYAL3, ERFE, CFAP54, PPP1R15A, CDH23, TRANK1, PDIA6, SEC31B, ADAMTS7, MYORG, PPP1R3C, TSC22D2, CCNG2, RFX2, KIF1A, SYT1, GYS1, H6PD, SPDYE16, CNKSR3, AIF1L, TSC1, PCYOX1L, SESN3,
PIDD1, TIGD1, CCNE2, ZNF432, CCDC122, COL11A1, TNRC6C, CEP250, GLCE, SLC1A5, GAREM1, RAB11FIP4, MAPK10, PHGDH, SLC2A1, FOXN3, TIMP2, YPEL2, NREP, CYTH3, SSH1, MASTL, LRIG1, PPP1R3E, ARG2,
TMEM97, TRIB3, SLFN13, RAMACL, E2F8, DIPK2A, PLEKHG4B, GGT7, CFH, LRRC3, GPRC5B, TNFRSF25, ANKZF1, PFKFB4, P4HB, RAP1GAP, NOCT, BACE1, ANKRD27, PPP1R12B, CDK2, CDC25A, MGAT5, REEP1, GRIA3,
RAI2, MXI1, P4HA2, CDH2, ARFGEF3, RNF24, LIMS2, CEBPA, ERAP1, NRIP3, MMP14, CBX2, SEPTIN8, PDZD2, LAMA4, SPATA31H1, RAPH1, HOMER2, NBPF1, PAIP2B, ROBO1, ZNF107, LOC102724560, VIPR1, NBPF26,
C2orf92, APOBEC3F, KLF5, TFCP2L1, SYT5, NOTCH2NLB, SMAD6, PER3, LUZP1, TTLL10, DNAH11, ZC3H11D, FANCI, KATNAL2, FN1, TNFRSF9, STC2, LAMC1, FAM111B, PXYLP1, NID1, SAMD9L, ZDHHC22, MUC16, EPPK1,
TBC1D3L, SLC20A1, ITGB3, RORA, NEB, APOL6, CEP295NL, GPR137B, TICRR, NMNAT3, FAM111A, AFDN, SFTPA2, UNC5B, TMEM179, MELTF, BTN3A2, POLK, E2F7, MFSD2A, MXRA5, LOC102724428, CYP51A1, TNK1, BRIP1,
ERCC6, ZCCHC18, HTRA1, LTB4R, LTBP1, SQLE, PGK1, KCNC4, FZD4, TNFAIP3, SHISA7, ALOX15, TMEM45A, CYP1B1, EPB41L1, COL4A2, C3orf70, SEMA5B, IGF2R, PDGFB, TF, TMX4, BCL11B, P4HA1, CYTH1,
ZNF224, SIPA1L1, FYN, CASP1, GARRE1, THRSP, MEGF6, SHISA9, TBC1D8B, TRIM9, NEO1, SCGB3A2, PARD6G, SETD7, FOSL2, EPB41, TTLL3, MSX1, SLC43A3, FOXO3, ARRDC3, SLC7A11, SCML1, PLXNA3, HOOK2,
GP1BA, DOK3, KLF12, SLC25A45, CLSTN3, MOCOS, COXFA4L2, JARID2, SASH1, ETNK2, NABP1, NOTCH3, RPS6KA2, RAD51D, CCNI, SESN2, ASNS, AK4, CDC6, ELOF1, VEGFA, ANO6, CSTA, SEMA4F, PCDHGA10,
ACSS2, MFSD6, RAP1GAP2, TENT4A, KDM7A, AMOTL2, RIMBP3, EGLN1, FBXL20, SETD5, VIT, NPIPA9, GNG4, MFNG, RIMKLA, OBSCN, NCEH1, SLIT3, XAF1, ERN1, DHFR, NCR3LG1, PIGU, ECE1, SNX30,
ZNF26, NR4A1, GCHFR, SAMD4A, TET3, RSRP1, ATP6V0A1, IL22RA1, VDR, HERPUD1, PTGFRN, GPT2, PABPC1, ATAD2, SECTM1, PDE1C, ICAM1, WFIKKN1, NLGN2, N4BP3, FAT4, ITGA5, SDK2, CDKN2D, KCNC1,
NR4A2, PIK3R3, LOX, LYPD5, SLFN11, FGFR3, PNMA2, FAM162A, ABCC5, EGFR, HOXA13, HIVEP2, TGFA, C7orf57, IL18BP, PLAGL1, TSC22D3, GALNT18, RTL5, CREB3L2, KIF13B, KDM6A, NEMP1, ASAP1, CBL,
COL5A1, LETMD1, BRME1, TUB, SYN3, CSRP2, DOK7, RASD1, CHPF, BMPR2, ADAMTS1, TRIM58, DDIT3, PGPEP1, DUSP5, RALGAPA2, ANKRD11, FNIP2, ZFP28, AFF4, STARD9, SYT7, MTHFD2, GABBR1, CLDN1,
PGRMC2, SMPD3, CEMIP2, ZNF395, TCP11L2, RYR1, KLF7, SCD5, CTDSPL, ATP2B4, TBC1D2, PNKD, NPIPB3, MYLK, PCSK2, TNFAIP8, PCLAF, ABCG5, CSPG5, TCTN2, CCNL2, ERRFI1, FAM13B, GFPT2, HCN3,
WFDC3, GAD1, SH3PXD2A, TUBB2B, PDPK1, ZNF704, CECR2, MPPE1, DTX1, LAMP3, ARPIN-AP3S2, CDK19, PDIA3, SBK1, NBPF10, SLC8A1, SDC2, IGFBP3, EEF2K, CAMK1D, CDPF1, ANKRD18A, NHSL1, MAP3K15, COL12A1,
NIBAN1, NPIPB5, ZDHHC23, KCNH3, DUSP8, DHCR24, MUSK, AGAP1, MEF2A, MAP1B, PMAIP1, SMIM10L2B, SMPD1, RRAGD, IGFBPL1, GARNL3, TTR, ADCY1, CDH24, CLIC4, DNAAF9, GLIPR2, ZNF516, ANGPTL4, GAN,
SPIN4, RRM2, CADM1, SLFNL1, DLL4, NPTN, NOSTRIN, PYGO1, APP, CCNYL1, TCF19, EGLN3, MGLL, FMNL3, SC5D, DHDH, MORC4, MDM2, IGF2, INSIG2, TMEM8B, THBS1, ELOVL7, SIK2, PTPRS,
FAM219A, ADCY6, PTCH1, NPIPB13, FKBP9, PABPC1L, CCN2, BTN2A2, NPIPB2, WDR27, ZNF789, ZNF841, EMP2, C1D, GLCCI1, KIF24, HSPA2, HECA, EXT1, NUP210, HEG1, PHLPP1, RAB11FIP1, CYLD, GNPDA1,
METAP1, PDK3, NSD3, KCTD11, CCDC15, TGFBR1, RNF217, SLC23A1, RAB6B, SARM1, TBC1D9, MYH10, ABRA, JUN, NCOA1, FADS2, KAT6B, MANBA, FAM161B, PMEPA1, COL1A1, CDCA5, CARNS1, FYRD1, FAXC,
GPC4, PEAK1, GDPD5, USP49, DUSP10, DPY19L2, HGSNAT, ACP7, APMAP, RECK, CORIN, ZNF836, SLFN5, SCD, SCN8A, HELZ, ATF4, LDAF1, S1PR2, YEATS2, RRM1, HMSD, PSAT1, MYBL2, WSB1,
MTURN, TRIM66, ARL10, ANKRD37, GCH1, NOTCH2, BCL2L11, PCSK6, POLD3, PPFIA4, SIAH2, IGSF3, FEM1C, FXYD7, ANKRD36B, PFKFB3, POMT2, NPTXR, RHBDL3, HMGCS1, TSPYL2, MYO15B, KDM3A, UBASH3B, FZD5,
GPR155, PTPRU, PRR5L, GOLGA8A, CAMK2N1, HAS3, NOG, ABI2, ADA, SLC3A2, ZNF469, NRGN, SLC19A3, CLSPN, NUPR1, FNDC3B, ZNF608, LATS2, BLTP3A, TTC17, ENO2, CHRNA3, MAN2B2, HERC1, AIG1,
SNX33, BMAL1, CACNA1D, PYHIN1, CEBPB, LDLRAD4, SPON1, DCLRE1B, AMPD3, IGF1R, PRIM1, PIK3IP1, DTL, IL10RA, ANKRD13A, NPC1, SRGAP2B, SESN1, CP, ZNF274, TMEM106C, ZNF275, ZNF501, SLC9A7, HTRA3,
NBPF11, SLC7A1, NIPAL3, ATP9A, MEIS3, SLC9A1, ENC1, ACACB, ERV3-1, HPSE, GPR161, AAK1, GLG1, CACNA1G, CRIM1, TCAF2, CCDC136, KRT80, FAM184A, SLC1A2, CFI, DPYSL4, CXCR4, STT3A, RAB15,
ABCA12, ERG28, DUSP16, OSMR, VSIG2, SRGAP2, GARS1, MCM4, L3MBTL1, WLS, MORN3, RNF38, CCDC200, OAS3, CYBRD1, OSBPL5, SUN1, LENG8, KLF11, SLC12A6, BDH1, TMEM132B, MNMIP1, CELSR3, SEPTIN3,
LRP8, ADAM17, FAM234B, HSPA12A, RAB30, SYNE1, HELLS, RUNX1, KMT2A, ZMAT1, RNASET2, SFT2D2, NBPF12, SDC3, CCDC93, SLC6A8, FRMPD3, TYRO3, APBA2, RNF168, SLC1A4, EFNA5

Down-regulated or lower (219):
CHDH PPIL1 SPATS2L MALL RPS27A CAPN2 PSMD7 DYNLL1 ENY2 PFDN6 H1-3 H2AC6 CAPRIN1 HNRNPK NHP2 RWDD1 MRPS17 MRTO4 EIF4G2 SNRNP40 XRCC6 SUCLG2 PSMD13 RPF1 NDUFB3
PEX11B PSRC1 CCZ1B MRPL9 DNAJC5 MMADHC MRPS23 PTTG1 PRAME KNSTRN TCP1 H2BC15 POMGNT1 RPL17-C18orf32 RNF145 PNO1 TOMM5 PAIP1 PPP1R1B ILF2 H2BC14 H2AC11 CDCA3 NOLC1 XRCC5
H2BC17 CCT4 MRPL36 H2AC21 NDUFB4 AIFM1 MRPS16 NOL7 AGR2 PSMB7 COQ5 PSMA6 H1-5 COX7A2 TMSB4X ATP5MK SF3A3 ANAPC7 CCT5 MYEF2 TRIM6-TRIM34 CACYBP H2BC12 KRT19 CCT6A
H2BC13 CPNE1 KCNN4 SCRN1 CCT7 AKR1B10 GSPT1 H2BC18 UBE2E1 SACK1D HNRNPC PSMB4 PRMT5 CENPA GTPBP4 MRPL47 H4C15 SNRPD2 H2AC7 SFPQ NDUFB9 H2BC3 RRP36 HSP90AB1 SQOR
MYOF PIF1 RPS7 DKK1 PEBP1 SF3B6 CUTC H2AC14 CDCA8 UTP14A LXN PRKAG1 CDC20 MLXIPL UBE2E3 GOT2 PDHB PHLDA1 CAP1 CALCOCO2 H1-4 ANP32A PDCD2L RPL6 H2AC20
KPNA2 BUB1 CCNB1 MORF4L1 RPL7L1 PSMC4 PSMD4 HDAC1 TIMM17A PSMD11 SNRPE MRPL18 KRTAP11-1 HSPA4 H2AC12 HOXB2 GATC ATP5MC1 KIF20A SSBP1 NDUFV2 H2BC4 H2BC21 PRG2 RAB11A
SNRPG TMEM147 MRPL41 TRIP10 CCNB2 PLK1 CDC123 AHSA1 SUMO2 H2BC11 ATF7IP EXOSC10 RPL22 RPS3A SPAG5 H1-2 TOMM22 FARSB ATP6V1E1 TM4SF1 HSPE1 CCT3 CKAP5 AURKA ATIC
PSMD2 H2AC4 PSMA1 ESD MICAL2 H3C7 H3C13 ETS2 NACA C1QBP NDUFC2 EID1 H2BC5 MRPL15 HSPA8 GLRX3 KARS1 PSMD1 TPX2 MRPS10 B3GNT7 PCMT1 NME1-NME2 UQCRC2 NSA2
BIRC5 PGAM5 XTBD1 SDHB RSL24D1 RUVBL1 TROAP PSMA5 SRP68 RPL7 ST13 RASA3 SFXN4 HMGB3 MRPL3 PRC1 STIP1 IDH3A PPCS
